Gene set: CPC014 HT29 6H-ei-286-10.0
Species: Homo sapiens
Database: Enrichr library LINCS L1000 Chem Pert
Set type: genes differentially expressed after treatment with a drug or compound
Resource: https://clue.io/

Up-regulated or higher (24):
NRP1, CD7, LPCAT4, ZNF132, ITGB6, BRD3OS, PROM1, KIF17, ZC3H7B, PPFIBP2, LILRB3, ITGB5, CREBBP, DCAF11, CNOT8, PCLAF, SIRT3, PPIA, IER3IP1, IL27RA, PHC1, PMS2P1, B9D2, CASKIN2

Down-regulated or lower (31):
ABCA6, AMDHD2, AMPH, AOX1, AURKA, BAHCC1, BATF, CA4, CARMIL1, CBFA2T2, CDC40, CYP3A43, DDIT4, DLGAP1, DPF2, DPP6, DSG2, EP400, HDAC6, IFNA2, LPGAT1, NMT1, PAIP1, SH3BP5, SMNDC1,
ZNF783, ZNF79, ZNHIT2, ZNHIT6, ZXDB, ZXDC
